CRCGN011_HEPG2_24H:J21
Homo sapiens, Harmonizome dataset Carcinogenome Chemical Perturbation Carcinogenicity Signatures

n-(9h-fluoren-2-yl)-2,2,2-trifluoroacetamide 5.05 um perturbation at 24 h in HEPG2 (Carcinogenome)

Set type: small molecule perturbation
Association: gene-small molecule perturbation associations by differential expression of gene following small molecule perturbation
Measurement: gene expression by L1000 assay

Increased expression (57):
- CBR3 (carbonyl reductase 3)
- SQOR (sulfide quinone oxidoreductase)
- CSK (C-terminal Src kinase)
- PNKP (polynucleotide kinase 3'-phosphatase)
- LCN2 (lipocalin 2)
- CXCL2 (C-X-C motif chemokine ligand 2)
- AMDHD2 (amidohydrolase domain containing 2)
- CDPF1 (cysteine rich DPF motif domain containing 1)
- MYLK (myosin light chain kinase)
- ABCC5 (ATP binding cassette subfamily C member 5)
- CHMP6 (charged multivesicular body protein 6)
- P4HTM (prolyl 4-hydroxylase, transmembrane)
- STIMATE (STIM activating enhancer)
- PRR15L (proline rich 15 like)
- GATA3 (GATA binding protein 3)
- NUDT9 (nudix hydrolase 9)
- HYOU1 (hypoxia up-regulated 1)
- TLR4 (toll like receptor 4)
- SLC25A14 (solute carrier family 25 member 14)
- WDR6 (WD repeat domain 6)
- ABHD6 (abhydrolase domain containing 6, acylglycerol lipase)
- NUP133 (nucleoporin 133)
- PHKA1 (phosphorylase kinase regulatory subunit alpha 1)
- CMTR1 (cap methyltransferase 1)
- JADE2 (jade family PHD finger 2)
- DHX8 (DEAH-box helicase 8)
- COMMD3-BMI1 (COMMD3-BMI1 readthrough)
- FZD7 (frizzled class receptor 7)
- MLST8 (MTOR associated protein MLST8)
- RAP1GDS1 (Rap1 GTPase-GDP dissociation stimulator 1)
- SPAG4 (sperm associated antigen 4)
- ADH5 (alcohol dehydrogenase 5 (class III), chi polypeptide)
- ALDH1A2 (aldehyde dehydrogenase 1 family member A2)
- HDAC1 (histone deacetylase 1)
- PHF11 (PHD finger protein 11)
- NMU (neuromedin U)
- YTHDC1 (YTH N6-methyladenosine RNA binding protein C1)
- PARP3 (poly(ADP-ribose) polymerase family member 3)
- GPATCH8 (G-patch domain containing 8)
- FRZB (frizzled related protein)
- DCUN1D4 (defective in cullin neddylation 1 domain containing 4)
- COPS4 (COP9 signalosome subunit 4)
- ZNF26 (zinc finger protein 26)
- NECAB3 (N-terminal EF-hand calcium binding protein 3)
- TREM1 (triggering receptor expressed on myeloid cells 1)
- NPLOC4 (NPL4 homolog, ubiquitin recognition factor)
- FZD6 (frizzled class receptor 6)
- RAB3D (RAB3D, member RAS oncogene family)
- METTL22 (methyltransferase 22, Kin17 lysine)
- LOC122526780 (uncharacterized LOC122526780)
- CDC23 (cell division cycle 23)
- GOT2 (glutamic-oxaloacetic transaminase 2)
- BCKDK (branched chain keto acid dehydrogenase kinase)
- PPIP5K1 (diphosphoinositol pentakisphosphate kinase 1)
- PHIP (PHIP subunit of CUL4-Ring ligase complex)
- ACSS3 (acyl-CoA synthetase short chain family member 3)
- MEST (mesoderm specific transcript)

Decreased expression (48):
TARBP1, PCNA, THAP11, ADI1, IARS2, CCNB2, UGDH, TM9SF3, CDC20, NGRN, CRK, RFC2, SUPV3L1, PKIG, PCMT1, TLCD3A, RBM34, ACAA1, DDX3Y, OXA1L, DCK, NRIP1, GNA11, S100A4, TFB2M,
GRWD1, NOP56, INCENP, CTDP1, EXOSC5, BFAR, TWNK, RNPEP, TAF5L, EN2, KDM8, ZC4H2, ZW10, IL3RA, EDEM1, CD177, ZNF281, NCF4, YIF1B, SREK1IP1, CITED2, XRCC6, TNFAIP8L2-SCNM1
